# RFC3

Organism: Homo sapiens
Source: Harmonizome dataset CM4AI KOLF21J CRISPRi Gene Perturbation Atlas
Set type: gene perturbation
Association: gene-gene perturbation associations by differential expression of gene A following perturbation of gene B
Measurement: gene expression by RNA-seq

replication factor C (activator 1) 3, 38kDa. The elongation of primed DNA templates by DNA polymerase delta and DNA polymerase epsilon requires the accessory proteins proliferating cell nuclear antigen (PCNA) and replication factor C (RFC). RFC, also named activator 1, is a protein complex consisting of five distinct subunits of 140, 40, 38, 37, and 36 kDa. This gene encodes the 38 kDa subunit. This subunit is essential for the interaction between the 140 kDa subunit and the core complex that consists of the 36, 37, and 40 kDa subunits. Alternatively spliced transcript variants encoding distinct isoforms have been described. [provided by RefSeq, Jul 2008] (NCBI Entrez Gene Database, 5983)

Increased expression (21):
- PKD2 (polycystin 2, transient receptor potential cation channel)
- ZNF432 (zinc finger protein 432)
- SLC66A2 (solute carrier family 66 member 2)
- UNC5C (unc-5 netrin receptor C)
- ZBTB14 (zinc finger and BTB domain containing 14)
- DLX4 (distal-less homeobox 4)
- BRINP3 (BMP/retinoic acid inducible neural specific 3)
- ADGRB1 (adhesion G protein-coupled receptor B1)
- KTI12 (KTI12 chromatin associated homolog)
- ACSL1 (acyl-CoA synthetase long chain family member 1)
- ZNF480 (zinc finger protein 480)
- INPP5E (inositol polyphosphate-5-phosphatase E)
- HHIPL1 (HHIP like 1)
- ZNF382 (zinc finger protein 382)
- ZKSCAN7 (zinc finger with KRAB and SCAN domains 7)
- CPM (carboxypeptidase M)
- KRT7 (keratin 7)
- EBF1 (EBF transcription factor 1)
- EEF1A2 (eukaryotic translation elongation factor 1 alpha 2)
- OTP (orthopedia homeobox)
- GCNT4 (glucosaminyl (N-acetyl) transferase 4)

Decreased expression (59):
- RNF175 (ring finger protein 175)
- TSPAN33 (tetraspanin 33)
- POLL (DNA polymerase lambda)
- SIRT7 (sirtuin 7)
- TTC9C (tetratricopeptide repeat domain 9C)
- TTC33 (tetratricopeptide repeat domain 33)
- HMCN1 (hemicentin 1)
- FBXW10B (F-box and WD repeat domain containing 10B)
- SLC41A1 (solute carrier family 41 member 1)
- CDIPT (CDP-diacylglycerol--inositol 3-phosphatidyltransferase)
- ZNF493 (zinc finger protein 493)
- NSMCE3 (NSE3 component of SMC5/6 complex)
- CSGALNACT2 (chondroitin sulfate N-acetylgalactosaminyltransferase 2)
- ATP5F1E (ATP synthase F1 subunit epsilon)
- WDSUB1 (WD repeat, sterile alpha motif and U-box domain containing 1)
- TBC1D13 (TBC1 domain family member 13)
- SYNGR3 (synaptogyrin 3)
- ZNF552 (zinc finger protein 552)
- PTPRU (protein tyrosine phosphatase receptor type U)
- AKAP12 (A-kinase anchoring protein 12)
- RBM18 (RNA binding motif protein 18)
- LYRM9 (LYR motif containing 9)
- SFXN4 (sideroflexin 4)
- COIL (coilin)
- EWSR1 (EWS RNA binding protein 1)
- CEP43 (centrosomal protein 43)
- ARRB1 (arrestin beta 1)
- LRP11 (LDL receptor related protein 11)
- EIF1B (eukaryotic translation initiation factor 1B)
- RELT (RELT TNF receptor)
- ZNF576 (zinc finger protein 576)
- PI4K2A (phosphatidylinositol 4-kinase type 2 alpha)
- GSS (glutathione synthetase)
- PTN (pleiotrophin)
- MCOLN2 (mucolipin TRP cation channel 2)
- C2orf42 (chromosome 2 open reading frame 42)
- CEP85 (centrosomal protein 85)
- PTPN23 (protein tyrosine phosphatase non-receptor type 23)
- ANKRD54 (ankyrin repeat domain 54)
- SLC38A5 (solute carrier family 38 member 5)
- PHF7 (PHD finger protein 7)
- POLR2M (RNA polymerase II subunit M)
- SEC16A (SEC16 homolog A, endoplasmic reticulum export factor)
- EPHB1 (EPH receptor B1)
- BMP7 (bone morphogenetic protein 7)
- HTR2C (5-hydroxytryptamine receptor 2C)
- FBXO36 (F-box protein 36)
- SLC27A6 (solute carrier family 27 member 6)
- MET (MET proto-oncogene, receptor tyrosine kinase)
- PKN3 (protein kinase N3)
- SREBF1 (sterol regulatory element binding transcription factor 1)
- TMEM218 (transmembrane protein 218)
- ZNF7 (zinc finger protein 7)
- SMIM10L1 (small integral membrane protein 10 like 1)
- BICC1 (BicC family RNA binding protein 1)
- SPRED3 (sprouty related EVH1 domain containing 3)
- COPA (coat protein complex I subunit alpha)
- MYO18A (myosin XVIIIA)
- ZC3H6 (zinc finger CCCH-type containing 6)
